Organism: Homo sapiens
Source: Harmonizome dataset NIBR DRUG-seq U2OS MoA Box Gene Expression Profiles
Set type: drug perturbation
Association: gene-drug perturbation associations by differential expression of gene following drug perturbation
Measurement: gene expression by RNA-seq

Increased expression (25):
LSM7, TRAP1, RPS13, ATP5MF, STOML2, RPS29, RPS23, RPS27A, GAPDH, RPS12, UQCRQ, CRYAB, PGP, HSP90AB1, RPS21, NDUFA11, DDTL, PSMB1, RPS16, PSMB3, LDHB, BMERB1, RPS17, LGALS1, PGRMC2

Decreased expression (35):
DHRS2, NUDT22, ABHD2, HNRNPA2B1, RAB13, SAMD1, NUTF2, ID1, FAM120A, CC2D1B, TPTEP2-CSNK1E, UBL4A, MPST, TMED1, CCDC167, AHCYL1, CSNK1G2, PHC2, CPNE3, RPUSD1, TUBGCP5, CARD10, TBCCD1, GNAI2, TK1,
SNRNP70, RNASEH1, WDHD1, FBXL15, SCAMP2, SURF4, SLC3A2, SLC19A1, FBRSL1, PPA2

Set: BE-74-SX40_0.1uM
Dose=0.1uM, 2-(4-Piperidinopropoxyphenyl)-7-methylimidazo[1,2-a]pyridine, HRH3 antagonist targeting HRH3 (Novartis, 10291489)
Link: https://pubchem.ncbi.nlm.nih.gov/compound/10291489
